# lincMTX2 experiment 8

Organism: Homo sapiens
Source: LncRNA2Target, expression changes after lncRNA knockdown or overexpression

Genes that go up (1525):
RNF187, RASL12, PCDHB16, S100PBP, OTOS, RIN2, SSC5D, RNF128, ATG9A, CYB5R1, TWIST1, TSPAN14, TMEM44-AS1, ATP2B1-AS1, CTBP1-DT, PHLDB3, ICAM5, PER2, NCAN, PRKCZ, CCDC30, PRORY, STC1, FLRT2, TRIB2,
MAPK7, MXI1, ERGIC3, CTF1, VEGFB, SBNO1, KLF7, CMA1, SNX4, CCNG2, GALNT11, TIGD7, SIX3, KISS1R, PCOLCE, H4C8, COL6A1, LOC100507353, ESCO1, NCBP2AS2, LAMC1, NAA80, FAM131A, INTS5, STARD10,
NEFM, MRPL10, CCDC28A, LDLRAP1, LGALS3BP, KCNK15, CRBN, GPRASP1, BRD3, DTNA, B4GALT1, METRNL, H1-10, LOC100507507, GSE1, IFT20, TCIM, AUH, SERINC3, GAP43, SELENON, KLHL29, TSPOAP1, PRDX5, UST,
STX17-AS1, KLF13, OAF, ZCCHC14, ZNF558, PTPRS, MST1, SLC26A10P, IGHV1-2, PCYOX1L, TFDP2, BCKDHA, CIMAP1B, ZNF561, PSME1, GAL, SPEN-AS1, IRF2BPL, TSPAN31, DBP, FOXF2, IGSF22, CTSF, LITATS1, WDR86,
GPR153, FBRSL1, NPC2, THAP3, SLC66A3, R3HDM4, GDNF, MTF1, GABRE, ANGPTL4, USP51, GYS1, ATXN1L, PAOX, PORCN, MMP2, TRIM41, RAB12, RREB1, HOXC11, ADA, NBEAL1, CTSD, LY6E, TGFB1,
NME3, FBXL8, SPRY2, SLC25A26, DELE1, CHST11, COQ10B, AGRN, ATXN1, SMPD1, NISCH, USP35, TMEM91, ZFYVE9, ZSWIM8, ZNF746, HOOK2, RIMS2, ANKH, ALKBH7, ADPRM, CST3, DNAAF11, SLC41A1, FLJ30064,
PPP1R36, TMEM86A, CALHM2, RCE1, GARIN5A, BTBD2, ZNF395, RBM43, CEP126, NCOR2, BACE2, VASH1, FAM53C, FMC1, ACYP2, SLC26A11, KBTBD3, DACT3, TMEM221, YPEL5, C6orf62, KMT2E-AS1, NPC1, PNKD, DYNC2I1,
DPM3, STK36, TAF15, CD36, FAM234A, SLC9A8, TPT1-AS1, ZSCAN2, LINC02381, CFD, ZHX2, ABCA2, CA12, GREM2, RHOU, CFAP68, KLF11, MYZAP, MAN2B2, LRRC8A, ADCK2, TECPR2, ZNF260, CHIC2, PCDHB5,
PAPPA, IGLV1-40, PAIP2, PCSK1, PLBD1, KIAA1755, KDM4B, ARSG, PPP1R16A, SMYD4, ANKRD13C-DT, CCNT1, PITPNA-AS1, GNPTG, SLC41A2, SNX33, PCSK5, NUP214, STK40, SYNRG, TEF, ING4, DCAKD, FBXO31, SEZ6L2,
TOX4, TRAF4, NAT14, TAF1L, GRB10, BET1L, TMEM127, CDIP1, DCAF5, MAP2K5, ECE1, TMEM205, TRIM8, TXNIP, PRR14L, ELOVL3, ZFTRAF1, LOC100286925, MALAT1, LTBP3, PEG3-AS1, ECH1, RXFP1, ORMDL3, PLIN2,
SMAD7, TMEM74B, H2BC12, CRAT, PIK3IP1, GPRC5C, IGFBP5, CBX6, CLDND2, ZDHHC14, LDAF1, EML2, RIOK3, TBC1D7, FAM167A, FKBPL, FCGRT, ZFPM1, CCDC69, NSMF, TNFRSF21, LRRC2, P4HA1, OSCP1, TMEM41B,
DVL2, SLC35H1, TEAD2, SCNN1B, PTGDS, LOC100507054, INAFM1, MAFB, NEK6, LRRC32, C19orf18, NFKBIL1, ADSS1, OLFM2, EGLN1, PRUNE1, PNMA2, MAPT, GRN, SDE2, ZNF503-AS2, TNPO2, CHD3, TMEM223, ATF7IP2,
ZNF226, C2orf81, ZBTB4, IP6K2, MARK4, PLOD1, C8orf82, HOXC13, NPEPPS, DOK4, NES, CCDC186, PIGP, SWT1, SVBP, ZNF436-AS1, MORC2, INSYN1, CYP1B1, MVB12B, ACER1, LONRF1, TRADD, PTK7, ZCWPW1,
ARRDC3, ECM1, SLC66A2, CPT2, IDUA, USP40, KRABD5, C5orf15, FLYWCH2, TMEM132A, LINC00933, FNDC4, FANK1, GAS7, GSTA4, DMPK, GTF3C1, H2AC15, GRIN2D, SYVN1, DMRTB1, RETREG2, ZFP37, AKT2, P4HA3,
ZNF76, SMG6, TP53INP2, CAMKK2, ZP1, PELI3, IRF2BP2, SLC35E1, ADGRB2, TSEN34, ADNP2, HLA-B, UTP14C, GPATCH8, PAXIP1-DT, ST20-AS1, FAM110B, ZNF250, RBM15B, SLC75A1, ZNF843, F8, GLDN, PCAT6, KDM3A,
TNFSF12, YPEL4, TYMP, NFYA, ZNF503, ICAM4, DNMT3A, ABCA9, FNBP1L, NKAPL, ATG2A, TBXA2R, TCEA2, PCGF2, PPIC, HOXA10, EVC, SPAG4, SARM1, NUMA1, PHKA1, PEX11G, FBLN2, PLPPR2, ZBTB47,
PRR5, LDB1, FBXL16, CERS5, HDAC5, ASH1L-AS1, TULP4, JDP2, CCDC47, OSTM1, PPP3CA-DT, PLD3, RAI1, DYNLRB2, TRAF3IP2, CCDC102A, KIAA1671, SEMA4C, MAML1, PMCHL2, ACSS3, FAM89B, FGF7, ARHGEF25, GSTM5,
RRM2B, ELF2, LCAT, UBE2B, PTGIS, CERS1, STK11, ARHGEF37, ARMH3, HSD11B1, MMP10, TMEM120A, COX7A1, ZNF34, TMEM198B, KANK2, SEPTIN9, TPI1, JUP, TMED4, MEX3A, SCYL1, SNTA1, H2BC8, FABP6,
HLX, RASSF4, PFKL, UBE2H, PAX8-AS1, GBE1, GRIPAP1, IGSF8, TPST1, ZNF800, ABHD14B, ASPHD1, DAAM1, CEP85L, KCNT2, PRKD2, COXFA4L2, NMB, DDT, SGSH, ZFP3, PDCD7, EVL, PARP16, RBP1,
RAB2B, TUB, SHC4, SLC9A3-OT1, PLEKHA4, GALNS, TP53INP1, DPP7, IGFBP6, PDK2, STARD3, SLC29A3, CPE, TMEM94, SNHG16, JRKL, B4GALT3, RPP25L, PHOSPHO1, WNT5A, NINJ1, MEGF8, RELL1, TTYH3, FBLN1,
MROH6, UNC5B, CHST2, IL13RA2, CFAP36, NFE2L3, DNAL4, ATP8B2, TMEM200B, SYCE1L, PLSCR4, GCA, MLLT3, VAMP1, TSPAN13, NOTCH3, ZBED8L, DEPTOR, OSBPL5, MT3, DGKQ, FAM193B, UPK1A, CCN5, SIPA1,
TADA2B, CLIP2, UBE2O, PPP2R5B, NPHP3, CSGALNACT2, NDRG1, WBP2, ENGASE, BAIAP2-DT, ILRUN, RNASE4, SH2B2, FAM186B, ABCC3, RIN1, TM2D1, GDI1, EFNA4, SERPING1, GBGT1, SBSN, SPSB3, LOC100505715, LINC00886,
DNM3OS, ARID3A, MATK, CA9, GGACT, NENF, TPBG, FAM89A, VPS37B, ZNF610, MUM1, CCDC18-AS1, SACK1E, RASD1, CTBP1, GRIK2, GUCD1, NFATC1, TMEM258, HILPDA, HSPA1B, CSNK1G2, SIT1, HOGA1, A1BG,
RRAS, GSPT2, KLHL24, DPP4, SLC12A7, PARD6G, GAA, C12orf76, NUDT18, TMEM250, PSAP, ZNF587, SDK1, ZBED6, FMOD, ADAMTS10, PLPP4, PENK, PLXNB1, UBXN6, ICAM3, NOL3, GRINA, TCTN2, FBLN7,
SCARB1, FGF14, NPBWR1, KIAA0930, ARHGAP45, DMRTA1, H2BC5, BCKDK, CFI, PHYHD1, TMEM129, SSR4, C1orf122, LOC100507557, MYL6B, TNIP1, SFTPD, RAB11B-AS1, ELK1, DHRS4-AS1, CYP4F12, PNPLA4, THBD, SFXN1, INSIG2,
KDM4A, AMBRA1, NR4A3, MLYCD, RGL2, GRAMD1A, DLGAP1-AS1, VLDLR, ULK1, DPT, FAM3A, NKAP, GPR3, CAMK1D, LOC100049716, IGFBP4, CASTOR1, NFATC4, OSER1-DT, MCEE, EIF3J-DT, TTC39A, YPEL2, BMF, OGFOD3,
MIR100HG, XPC, PACC1, RPAIN, NPHP4, SCN1B, SBSPON, TNFRSF25, MKNK2, BAX, CTNNB1, TMEM8B, METRN, RNF32-DT, SLC4A1AP, KCTD7, TAC3, WRNIP1, HERPUD2, CFAP410, CTDSP1, COL6A2, KLHL28, NECAB3, TPRG1L,
SEMA4B, NOA1, OCEL1, IL2RB, LRRC8E, CHI3L2, LOC283070, GRAMD4, MFSD12, F10, SURF1, PEX39, SH3PXD2B, CERCAM, C6orf52, EVC2, SLC2A3, NADK2, ST3GAL1, GPR155, NDNF, SAT1, CAPN5, CTSH, ARHGAP32,
NEIL2, ZCCHC3, SLC16A1, RELB, ANKRA2, SYNDIG1, DCBLD1, ZMYND12, SNX8, ITPR1, RELA, MAP3K11, HSPB2, PLCG1, KLHDC3, PGM1, OXLD1, SFRP2, LSM14B, POPDC3, PIDD1, PLA2G4C, NEIL1, SRD5A3, LOC100289230,
HBP1, PCMTD1, CADM1, PROK1, PHF5A, MAGEF1, OARD1, SYT17, SLC27A3, DNAJB5, ZNF7, GLB1, LZTS2, TFAP2A-AS1, BSDC1, TRAM2-AS1, MAP1S, ARRDC1, MIR210HG, PPP6R2, PLBD2, SNAP25, DLK1, ACP3, BOLA1,
CMTM3, GOLGA2, TEAD3, PLXNB2, VASN, TBC1D22A, PRG2, CDKN1A, AHNAK2, SIDT2, SCO2, NAA30, TMEM187, KCTD18, ROBO1, CBLN3, SOD3, CACNA1G, SNX9, TMEM225B, C1orf54, SLC25A45, TK2, GCC2, HMOX1,
APAF1, DDIT4, LAMB3, CPAMD8, PGK1, LYRM9, PRDM2, PLEKHM2, ABR, PHC2, LINC00849, ZNF71, ISLR, NKIRAS2, SPOPL, CCN4, ZNF490, TRPT1, MYOM2, ATXN7L3B, HYAL3, MIF, ARNT, SZT2, HTT,
COX5B, LINC00520, LOC100507291, CRY2, SNAPC4, COL7A1, ADAM12, GFPT2, GID8, OPN3, ENO2, ZBTB3, PEX13, SERF2, HSD11B1L, SAMD14, ZNF862, DLG5, ZNF404, ZNF514, PTPRU, CSNK1G2-AS1, NLRX1, TUSC1, KIRREL1,
COL5A3, ZKSCAN1, ITGA5, ANG, GSTM3, PSMG3-AS1, RNF103, RETREG3, ZNF274, AMPD3, MPV17, CLEC11A, ZBTB46, FAXDC2, PRRC2B, TMUB1, THRAP3, DDR1, SLC3A1, ITM2C, COPG1, ASAP3, AOPEP, SALL2, BCL9,
SLC9A3-AS1, ZDHHC4, LOC100506718, TSKU, GFRA2, ASS1, TRIQK, DLL1, GYG2, SLC25A20, COL18A1, PRAC2, SH3BP2, IQSEC1, STK35, MTA3, TMEM101, CASP7, LOC642852, BRD1, ECHDC3, GPR146, LOC100287896, GPC4, TRAPPC2,
H2BC10, AMFR, ZSCAN21, CYB561D1, PGGHG, CHRNA9, MRPS6, ZNF502, ZNRF1, TMEM169, DUSP4, CHST14, VPS51, ADAMTS13, TAF3, H1-2, IFNGR2, WNT10B, MPLKIP, ASPRV1, TAPBP, SPACA9, ZNF609, IL11, RTN2,
ARHGAP44, CIRBP, PPM1M, QSOX1, H2AC8, AEBP1, F2RL1, SLC40A1, HLA-F, ABTB1, SRPX2, GOLGA3, EGR2, SOX4, COL4A1, LOC100507547, DGCR2, NOP53, COL4A2, ETFB, H2BC21, ST6GALNAC1, TBKBP1, AKR7A3, ALKBH5,
FKBP10, GTPBP1, ZFYVE27, PRDM1, TBX3, SPATA7, LINC00973, HNRNPL, AQP3, CALHM6, ANGEL1, GNE, SELENOM, CBX7, NR1D1, TMOD1, RNF144A, TMEM150A, LINC00339, TGIF2, NTPCR, IFI6, TNFRSF10C, KHNYN, IFNGR1,
RSPH9, PARP6, ARHGEF5, HINFP, CRLF1, SATB2, H3C4, NEFL, PGPEP1, DVL3, ARSA, SCN5A, RHBDL1, TMEM45A, KIZ, CALCOCO1, BBLN, SYNGR1, APBB3, MARCKSL1, FBXL20, SUPT5H, RRAGD, GALNT18, LRP1,
EDNRA, TMEM87B, JARID2, METTL25, DCHS1, ATP6AP2, ZBTB40, STARD5, TMEM186, HCFC1R1, ADGRG4, MZF1, ARMC10, PITPNM1, GAREM2, N4BP1, PIGV, LY75, TBC1D24, MDK, DFFB, PLXDC2, MEF2D, BAG6, HEXA,
EML3, SLC16A3, MTMR4, PGLS, CLEC3B, FKBP11, CCDC106, MEX3D, MEIS3, POSTN, MAGEE1, FBXO41, TCTN1, KIAA0319L, LRP4, RAB33A, COQ4, TMEM35B, AGPAT2, HK2, SPP1, RGL1, LOC100287576, NIFK-AS1, LMBR1L,
BCL3, TNS1, SHANK3, RNF38, HLA-C, GGA3, NEURL4, C19orf12, PEDS1, ECHDC2, DEPP1, TCF3, UNC79, PEG3, ARSD, ARHGEF17, ANKZF1, CERNA1, CD248, CDC42BPB, DCP1B, MEG3, MXD4, MAST3, WHR1,
TMEM42, FRMD6-AS1, RAB11FIP5, RNF130, ZNF581, DNAJC30, PPFIA4, EMC10, LARGE1, VKORC1, SGPL1, ATOSB, LZTS3, ENTPD4, TNC, DDX3Y, WHRN, NME4, HVCN1, OXT, MNT, CYTL1, TBC1D2B, CELSR1, SEC14L4,
TOLLIP-DT, TMEM181, TSHZ1, DPYSL4, SMIM26, FAM220A, FBXO2, SLC15A4, PIGC, PLAUR, CYP2A13, ZC3H12A, PREX1, DNAJC12, DOK6, ZNF524, CSNK1E, HCST, TZMP1, DGKD, AGAP1, MAN2A2, ARRDC4, FAM228B, ST6GALNAC4,
PEX11A, NCK2, VPS11, EVA1C, WIPI2, CIAO2B, ZBTB25, ANKRD37, DRAM2, RAB20, IGF1R, CHRNA3, COL13A1, TPRA1, LLGL1, IL10RB, CTSB, LIN7B, ZFAS1, RGS9, MAP3K4, PLEKHA1, ABL1, ZNF667-AS1, BMP1,
NARF, CCDC68, KRT79, ANXA10, IMMP2L, MFAP2, IL33, HSPA1L, SLC25A51, FNDC10, OLFM1, ARSB, PBXIP1, KDM3B, CERS4, CRHBP, ATG4D, WIZ, PEX5, CHSY1, ZFTA, RARRES2, ZNF766, P4HA2, BDH2,
NEAT1, SCPEP1, ABCC4, EEIG1, TBC1D10A, DNPEP, ISYNA1, HECA, LYPLAL1, ELFN1, HOXC9, BST2, PRDX4, NDN, OBSL1, CLSTN1, CHID1, BNIP3, CHP1, PMFBP1, PKDCC, ATG9B, ZNF627, TATDN3, COL5A1,
CCL5, LINC01208, MYO1D, BNIP3L, MFAP4, ZDHHC8, PFKFB4, LARP6, PAQR7, PXDN, COA5, CEBPA, VPS37D, CGREF1, PTOV1, PAN3-AS1, MAP2K1, NDRG4, EFR3B, PXYLP1, TFEB, PLOD2, RSPH3, HDAC11, TNFAIP1,
ZNF582-DT, SFRP4, PTPRF, GIGYF1, CHMP1B, YIPF6, ZNF133, ZNF592, ZNF189, PDGFA, EFNB1, RIN3, PJVK, HECTD4, RAB6B, CSDC2, KDM6B, ZNF358, LOC100996419, IST1, ACACB, EFEMP2, CSMD2, CASP9, SLC27A1,
TMEM158, PKIA, ZNF512B, APBA3, TSPYL5, CCL20, SDHAF1, TMEM128, ZNF816, CGNL1, MAP1LC3A, RALGDS, GOLGA5, SLC6A8, LINC00847, MAP2K2, PDE4C, MAN2B1, UCHL1, ADORA1, RPPH1, HLA-G, LRRN2, PLXND1, CHST15,
NID1, TMEM121, DHRS3, ABCB4, CYP2E1, ARL14, LEPROT, PRKAB2, ZSCAN18, ORAI3, MIDN, EPHB4, C11orf96, GLIS1, STAT6, ARK2N, NPDC1, PPP1R13L, SLC6A6, ZMIZ1, GSEC, EFS, GATA6-AS1, AANAT, YPEL3,
AK4, EPN2, XYLT2, PHF21A, D2HGDH, C17orf100, SLIT3, CD151, PGAP6, CXCL14, SERPINI1, TIMP1, TREM1, CPQ, SCARNA2, ZNF334, CAT, TPSD1, KLHL26, MCHR1, MYL5, SSH3, URB1-DT, PDK4, LOC100270804,
WFDC3, EPB41L4A-AS1, SLC16A6, SLC16A5, SUSD6, KLHL35, R3HDM2, PDCD4, CD276, SESN2, CDKN1C, LAMB2, GOLGA8A, MAPK6, PIK3CD, HSD17B1, TESK1, CRYBB3, UBFD1, SLC39A4, VAMP8, XXYLT1, DEDD2, WBP1L, CDC42SE1,
MAPK11, CFAP96, ABAT, PIGT, PLD2, SLC25A36, PHF1, PDK1, STX16, ASMTL, CH25H, POLD4, SHD, HLA-J, DACT1, ZNF691, HLA-A, MYO6, C10orf71, FBXL7, AKR7A2, LINC03011, HPYR1, PDE4B, EEF1AKMT3,
SNORD114-3, PF4V1, PCK2, INTS10, MMP14, ACVR1B, SFT2D3, LOC401052, RNF121, NME5, TSPAN11, NUCB1, SATB1, CFH, ARHGEF40, KCTD2, KCTD11, GABARAPL2, CDH13, TGFBI, PLPP2, H1-4, NAPB, KIF13B, BEX1,
ARAP1, KIAA1549, ACVRL1, MAP4, CPSF4, HTRA1, BRPF3, FAM43A, SERTAD3, DNAJC28, NPR2, NANOS3, GTF2IRD1, LIMK1, PCTP, LOC100289361, LYPD3, FBXO32, CHCHD10, PRXL2A, NTNG2, CCDC8, CEPT1, ST6GALNAC6, ITGB5,
PRKCD, LOC100126784, SIPA1L2, TMEM59, ADCY6, CHPF, EOGT, LOC730098, UNC119, KDM5B, C14orf132, CHST12, ZER1, MYO1G, ACP5, ZFAND3, MMP12, SNED1, AMPD2, CYBA, IL24, LRMDA, TSC22D4, FBXL12, CELSR3,
BLOC1S4, PMEPA1, NFIL3, VEGFA, CARS1, KIAA1191, PRICKLE2, LRP3, ALDOC, GATD3, SYTL5, CDR2L, ADGRA3, R3HCC1, ALG2, SYNPO, ACADSB, PDHX, WNT8B, RGMA, STPG3-AS1, RCC2, INSR, NATD1, ZMIZ1-AS1,
FBXW4, MXRA7, TNNT1, SOX12, CACNA1A, NDUFB5, EGFL7, METTL25B, KIAA2013, SRD5A1, AHR, KRTAP3-3, IFI27, RAB40B, SH3BGR, S100A6, MYO1E, TMUB2, JAM2, C3orf80, CTSO, AGPAT1, SELENOH, FAM162A, GJA1,
IRS2, TCN2, TMEM161B-DT, FAM174A, ADGRA2, ASIC1, KCTD15, BHMT2, GABARAPL1, LETMD1, ACBD3, EPC2, CYP26B1, ATRAID, SCAP, DYM, SHFL, RTL8A, GGA1, SDC3, MRC2, LOC728730, BRINP1, SFT2D1, SPON2,
LINC00968, MEN1, MAFF, ADGRG1, CNFN, INSL5, H1-0, RNASET2, CTTN, PCDHB7, CPZ, SCRN2, PCBD1, KREMEN1, IGFBP3, LINC01521, ARF5, DARS1, ABCB6, OTUB2, SHISA4, PLTP, DAAM2, DIXDC1, PCDHB2

Genes that go down (1420):
AARS1, AASS, ABCC9, ABCF2, ABI2, ABL2, ACACA, ACER3, ACOT7, ACSL3, ACTN4, ACTR1A, ACTR2, ACTR3, ADAMTS6, ADGRL4, ADH5, ADISSP, ADO, ADORA2B, ADPRH, ADSL, AFG2A, AFG3L1P, AGFG1,
AGPAT5, AGTPBP1, AKAP12, AKR1E2, ALCAM, ALDH1A1, ALG6, ALG8, ALKBH8, ALS2, AMIGO2, AMMECR1, ANAPC2, ANAPC7, ANKFY1, ANKLE2, ANKRD35, ANKRD54, ANLN, ANP32E, ANXA1, ANXA2P2, ANXA7, AP1S2, AP3B1,
APC, APEH, API5, APOBEC3B, APOBEC3C, APOO, APPL1, AR, ARF4, ARFGAP3, ARHGAP11A, ARHGAP12, ARHGAP29, ARHGAP31, ARHGDIB, ARHGEF28, ARHGEF39, ARHGEF6, ARL5B, ARL6, ARL8B, ARLN, ARMC8, ARPC2, ARPP19,
ARSJ, ARSK, ASAP1, ASAP2, ASB9, ASPM, ATAD2, ATF6, ATG3, ATL1, ATP5F1C, ATP5IF1, ATP6V0D1, ATP6V1A, ATP6V1C1, ATP8B1, ATPSCKMT, ATR, AURKA, AURKB, AZIN1, B3GALNT1, B3GLCT, BACE1, BANF1,
BARD1, BAZ1A, BBS9, BCAP29, BCAR3, BCAT1, BCL2L1, BCL2L12, BCL2L13, BCL6, BFAR, BIRC5, BLM, BLOC1S6, BMAL2, BMP2K, BNIP2, BORA, BPNT2, BRCA1, BRCA2, BRIP1, BST1, BTBD1, BTF3,
BUB1, BUB1B, BUB3, BZW2, C19orf48P, C1orf21, C1QTNF2, C2CD2, C2CD5, C3AR1, C3orf38, C4orf33, C4orf46, C5, C5orf34, C6orf120, C8orf88, C9orf40, CAB39L, CACYBP, CAD, CALD1, CALM1, CAP1, CAP2,
CAPN2, CAPNS1, CARNMT1, CASP1, CAV1, CAVIN2, CBFB, CBR3, CBX5, CC2D2A, CCAR1, CCBE1, CCDC15, CCDC18, CCDC34, CCDC59, CCDC77, CCDC80, CCDC85A, CCN3, CCNA2, CCNB1, CCNB2, CCNE2, CCNF,
CCNYL1, CCT5, CCT6A, CD274, CD58, CDC123, CDC20, CDC25C, CDC27, CDC42EP3, CDC42SE2, CDC45, CDC50A, CDC6, CDC7, CDCA3, CDCA5, CDCA7, CDCA7L, CDCA8, CDK1, CDK10, CDK2, CDK2AP2, CDK6,
CDKL1, CDKN2C, CDKN3, CDT1, CDV3, CENPA, CENPE, CENPF, CENPH, CENPI, CENPK, CENPL, CENPM, CENPN, CENPO, CENPQ, CENPS, CENPU, CENPW, CEP128, CEP15, CEP152, CEP192, CEP55, CEP63,
CEP72, CEP89, CFAP119, CFL2, CGA, CHAC2, CHAF1A, CHAMP1, CHCHD3, CHEK1, CHIC1, CHM, CHML, CHMP2B, CHMP4A, CHN1, CHORDC1, CHST7, CHTOP, CHUK, CIP2A, CKAP2, CKAP2L, CKAP5, CKS2,
CLCN5, CLIC4, CLINT1, CLOCK, CLTC, CMAHP, CMKLR2, CMSS1, CMTR2, CNKSR3, CNOT10, CNOT7, CNST, CNTRL, COA7, COBLL1, COL11A1, COL12A1, COMMD2, COPE, COPS4, COPS6, COQ2, COX5A, CPAP,
CPD, CPEB2, CPM, CPSF2, CPSF6, CREB3L1, CRNKL1, CRY1, CRYAB, CSE1L, CSTF2, CTNNA1, CTNNAL1, CXCL12, CXorf38, CYB5A, CYCS, CYP20A1, CYRIB, DAB2, DAGLB, DBF4, DCAF13, DCAF17, DCLRE1B,
DCLRE1C, DCTN4, DDAH1, DDIAS, DDX1, DDX11, DDX20, DDX21, DDX39A, DDX3X, DDX54, DEK, DEPDC1, DEPDC1B, DGKI, DHX15, DHX57, DHX9, DIAPH2, DIAPH3, DKC1, DLC1, DLD, DLEU1, DLG1,
DLGAP5, DMC1, DMKN, DNA2, DNAAF10, DNAJB14, DNAJC15, DNAJC3, DNER, DNM1L, DNMT1, DOCK10, DONSON, DPH5, DPP8, DPY30, DR1, DRAP1, DSN1, DSTN, DTD2, DTL, DTYMK, DUS3L, DUSP14,
DUT, DYNC2H1, DYNC2I2, DYNLT2B, DZIP3, E2F8, ECD, ECHDC1, ECI2, ECSCR, ECT2, EDEM3, EEF1A1, EEIG2, EFNB2, EHD4, EID3, EIF2B3, EIF3J, EIF4G2, EIF5A2, ELOVL5, ELOVL6, ELP1, EME1,
EML1, EML4, ENKD1, ENO1, ENOPH1, ENPP1, ENPP2, ENTPD7, EOLA2, EPB41L2, EPDR1, EPRS1, ERAP1, ERBIN, ERCC6L, ERCC8, ERI1, ERLIN1, ESCO2, ESPL1, ETS2, EVA1A, EXO1, EXOC5, EXOC6,
EXOG, EXOSC2, EXOSC8, EXOSC9, EZH2, FAABTP, FABP4, FAF2, FAIM, FAM107A, FAM111A, FAM171B, FAM20B, FAM217B, FANCB, FANCD2, FANCG, FANCI, FANCM, FAR1, FAR2, FARSB, FASTKD2, FBL, FBN2,
FBXL6, FBXO30, FBXO5, FBXW11, FEM1C, FEN1, FENDRR, FER, FGF5, FH, FHL1, FIGNL1, FIRRM, FKBP14, FKBP3, FNIP2, FOXM1, FRS2, FRY, FSD1, FTSJ3, FUBP1, FYTTD1, G2E3, G3BP2,
GALC, GALE, GALNT6, GALNT7, GART, GAS2L3, GBP1, GBP3, GCLM, GDAP1, GEN1, GGCT, GINS1, GINS2, GINS3, GINS4, GJC1, GLE1, GLIPR1, GLT8D2, GMFG, GMNN, GNAI3, GNG12, GNL3,
GNPDA1, GOLGA4, GOT1, GOT2, GPAT3, GPATCH2, GPD2, GPSM2, GPX8, GRAMD2B, GSDMD, GSPT1, GSR, GTF2E2, GTF2I, GTF3A, GTF3C4, GTPBP4, GTSE1, GULP1, GYG1, H2AC17, H2AX, H2AZ1, H2AZ2,
HABP4, HACD3, HADH, HASPIN, HAT1, HAUS1, HAUS2, HAUS4, HAUS6, HAUS7, HAUS8, HDGFL3, HEATR1, HEATR3, HECTD3, HELLS, HHEX, HINT1, HJURP, HMGB1, HMGB2, HMGB3, HMGN3, HMMR, HNRNPA1,
HNRNPA2B1, HNRNPA3, HNRNPD, HNRNPDL, HNRNPM, HNRNPR, HOXA10-AS, HOXC6, HP1BP3, HPRT1, HPS5, HSP90AA1, HSP90B1, HSPA4, HSPH1, HTATSF1P2, HTR2B, HYCC1, HYLS1, IARS1, ICA1L, IDE, IDH3A, IDI1, IFT56,
IGFLR1, IKBKE, IL12A, ILF2, IMP4, IMPA1, IMPDH2, INCENP, ING3, INIP, INPP1, INTS7, IPO11, IPO5, IPO8, IRAK1, IRF3, ITGA4, ITGA6, ITGB3BP, ITSN1, JADE1, JAG1, JAK2, KATNBL1,
KBTBD4, KBTBD6, KCNE4, KCNK2, KDM2B, KDM5D, KHDRBS3, KIAA0586, KICS2, KIF11, KIF14, KIF15, KIF18A, KIF18B, KIF20A, KIF20B, KIF21A, KIF22, KIF23, KIF2A, KIF2C, KIF4A, KIF5B, KIFBP, KIFC1,
KISS1, KIT, KITLG, KLF5, KLF6, KNL1, KNSTRN, KNTC1, KPNA2, KPNA5, L2HGDH, LACTB2, LAMA1, LAMP1, LANCL1, LARP4, LARS1, LARS2, LASP1NB, LBR, LCLAT1, LCMT2, LCP1, LDAH, LDB2,
LDHB, LDLR, LGR4, LIG1, LIG3, LIG4, LIMA1, LIN52, LIN54, LIN7A, LINC01085, LINC01116, LINC01963, LMAN2L, LMNA, LMNB1, LNPEP, LOC100288637, LOC100505501, LOC100506100, LOC730101, LOC90768, LOXL1, LOXL1-AS1, LPCAT2,
LRATD1, LRP12, LRR1, LRRC15, LRRC40, LRRC49, LRRC59, LRRC8C, LRRC8D, LRRCC1, LSG1, LSM3, LSM4, LSM5, LTV1, LUC7L, LYPLA1, MAD1L1, MAD2L1, MAGOHB, MAGT1, MAMDC2, MAMSTR, MAN1A2, MAN2A1,
MANSC1, MAP1B, MAP2K6, MAP3K20, MAP4K5, MAPK1, MAPKAPK3, MARS1, MASTL, MB21D2, MBD4, MBNL1, MBNL1-AS1, MBOAT2, MCL1, MCM10, MCM2, MCM3, MCM4, MCM5, MCM7, MCM8, MCMBP, MCU, MCUB,
MDH1, ME2, MED21, MELK, METAP1, METAP2, METTL13, METTL14, METTL3, METTL5, MFAP5, MFN1, MFSD1, MFSD8, MGARP, MGLL, MGME1, MICU1, MILR1, MINDY2, MIS18A, MIS18BP1, MKI67, MKX, MLH1,
MND1, MNS1, MOCS2, MOSPD2, MPHOSPH9, MR1, MRGPRF, MRPL13, MRPL15, MRPL30, MRPL35, MRPS15, MSH2, MSH6, MSN, MSRB3, MTAP, MTCH2, MTERF3, MTFR1, MTFR2, MTHFD1, MTM1, MTMR1, MTMR2,
MTO1, MVP, MXD1, MYBL1, MYCBP2, MYEF2, MYG1, MYH10, MYLK, MYO5A, MYOF, MZT1, NAA15, NAA25, NAA50, NAGA, NAP1L1, NAP1L2, NAPA, NAPG, NBN, NBPF3, NCAPD2, NCAPD3, NCAPG,
NCAPG2, NCAPH, NCBP1, NCEH1, NDC1, NDC80, NDE1, NDUFA12, NEDD1, NEDD4, NEGR1, NEIL3, NEK2, NEMF, NEMP1, NEURL1B, NFYB, NHEJ1, NIBAN1, NIP7, NLGN1, NMD3, NMI, NNT, NOC3L,
NOL12, NOL9, NOLC1, NOP16, NOP2, NOP58, NPM1, NQO1, NRAS, NRGN, NRIP1, NRM, NRP1, NSD2, NSMCE4A, NT5C3A, NTAQ1, NUBPL, NUDCD1, NUDCD2, NUDT1, NUDT10, NUDT15, NUF2, NUP160,
NUP188, NUP205, NUP35, NUP88, NUP98, NUSAP1, NXNL2, NXPE3, OGFRL1, OIP5, ORC1, ORC2, ORC3, ORC6, OSBPL3, OSBPL6, OXCT1, P2RX7, PA2G4, PABIR2, PAFAH1B3, PAK1IP1, PALLD, PALS1, PARP2,
PARPBP, PAWR, PAXIP1-AS2, PBK, PBX3, PCBD2, PCDHGC3, PCGF5, PCLAF, PCNA, PCYT1A, PDCD10, PDCD6IP, PDE12, PDE4DIP, PDE5A, PDP1, PDP2, PDZD8, PEA15, PEG10, PEX12, PEX3, PFAS, PFDN1,
PFN2, PGP, PHACTR2, PHF19, PHF6, PHKB, PHLPP2, PHTF1, PHTF2, PI4K2B, PIAS1, PIGW, PIK3C2A, PIMREG, PKD2, PKMYT1, PKP4, PLA2G15, PLAAT3, PLCB1, PLEKHB2, PLEKHF2, PLK1, PLK2, PLK4,
PLP2, PLPBP, PLPP7, PLPPR4, PLS3, PMCH, PMCHL1, PNKP, PNN, PNPT1, POC1A, POC1B, POGK, POGLUT2, POGLUT3, POLA1, POLA2, POLE2, POLK, POLQ, POLR1B, POLR1F, POLR2D, POLR2E, POLR3B,
POLR3F, POLR3G, POP1, PPA1, PPID, PPIF, PPIH, PPIL1, PPIL4, PPIP5K2, PPP1CC, PPP2R2A, PPP2R2B, PPP3R1, PPP4R3B, PPP5C, PRC1, PREPL, PRIM1, PRKDC, PRMT6, PRP4K, PRPF3, PRPF38A, PRR11,
PSG9, PSIP1, PSMA2, PSMA3, PSMA5, PSMC2, PSMC3, PSMC3IP, PSMD11, PSMD7, PSME4, PSMG1, PSPH, PSRC1, PTAR1, PTBP1, PTCHD3P1, PTGER3, PTGES3, PTK2, PTPN14, PTPRG, PTTG1, PTTG3P, PTX3,
PUM3, PUS7L, PXDC1, PXK, PYGB, PYROXD1, QRSL1, QSER1, QTRT2, R3HDM1, RAB31, RAB3B, RABEP1, RACGAP1, RAD1, RAD18, RAD21, RAD51, RAD51AP1, RAD51D, RAD54B, RAD54L, RALB, RAMP1, RANBP6,
RASAL2, RB1, RBBP7, RBBP8, RBCK1, RBL1, RBM15, RBM28, RBM34, RBMX, RCAN1, RCCD1, RECQL, RECQL4, REEP4, REXO5, RFC2, RFC3, RFC4, RFC5, RFK, RFTN1, RFWD3, RFX5, RGS4,
RHEB, RHNO1, RHOA, RIF1, RIMOC1, RINT1, RIOX2, RLIM, RMDN1, RMI1, RNASEH2A, RNASEH2B, RNF115, RNF17, RNF34, RNF6, RNGTT, RNH1, ROCK2, RP2, RPAP3, RPE, RPGR, RPGRIP1L, RPL22L1,
RPL39L, RPL8, RPS6, RRAGC, RRM1, RRM2, RRP9, RRS1, RUVBL1, RUVBL2, S1PR3, SACK1D, SACS, SAE1, SAMD3, SAMD9L, SANBR, SAPCD2, SAR1B, SASS6, SBF2-AS1, SCARB2, SCCPDH, SCD, SCLT1,
SCMH1, SCN9A, SCO1, SCOC, SCRN3, SCUBE3, SDAD1, SDC1, SEC23A, SEC23IP, SEMA3A, SENP1, SENP7, SEPHS1, SEPTIN11, SEPTIN2, SERINC5, SERP2, SERPINB7, SERTAD4, SERTAD4-AS1, SET, SETDB2, SF3A3, SF3B1,
SF3B4, SFMBT2, SFPQ, SFRP1, SGMS1, SGMS2, SGO1, SGO2, SGPP1, SHCBP1, SHKBP1, SHMT1, SHOC2, SHROOM3, SHTN1, SIPA1L1, SIRT7, SKA1, SKA2, SKA3, SKIC3, SKP2, SLC20A1, SLC25A13, SLC25A32,
SLC25A33, SLC25A40, SLC25A46, SLC25A5, SLC35B4, SLC35G2, SLC37A2, SLC38A1, SLC38A11, SLC38A4, SLC39A10, SLC44A1, SLC4A7, SLC4A8, SLC71A2, SLC7A6, SLCO3A1, SLF1, SLF2, SLFN11, SLIT2, SLTM, SMAGP, SMC1A, SMC2,
SMC4, SMC6, SMIM43, SNAPC3, SNHG3, SNORA61, SNRNP25, SNRPA, SNRPD2, SNRPD3, SNTB1, SNTB2, SNW1, SNX5, SOCS2, SOCS4, SOX11, SPA17, SPAG5, SPAST, SPC25, SPIN4, SPRTN, SPTSSA, SRA1,
SRBD1, SREK1IP1, SRFBP1, SRGAP1, SRP72, SRPRA, SRRT, SRSF1, SRSF2, SRSF3, SSBP1, SSR1, ST6GALNAC5, STARD7, STEAP1B, STIL, STING1, STIP1, STK17A, STK26, STK39, STK4-DT, STMN1, STMP1, STRIP2,
STXBP5, STYX, SUCLA2, SUGP2, SUN1, SUV39H2, SUZ12, SVIP, SWAP70, SYAP1, SYNM, SYT1, SYT11, TACC1, TACC3, TAF11, TAF1A, TAF9, TAF9B, TAMM41, TBC1D14, TBCE, TBX18, TCEAL4, TCF19,
TCF21, TCHP, TCP1, TCP11L1, TDRD7, TENT5C, TEX10, TEX30, TFDP1, TFRC, THAP10, THBS1, THOP1, THY1, TICRR, TIMELESS, TIMM17A, TIMM8A, TIMMDC1, TIMP4, TJP2, TK1, TLR4, TM2D2, TM2D3,
TM4SF1, TMA16, TMCO4, TMEM106C, TMEM126B, TMEM170A, TMEM200A, TMEM214, TMEM237, TMEM263, TMEM97, TMOD2, TMPO, TMSB15A, TMTC2, TMX3, TNFRSF19, TNFSF4, TNPO1, TNPO3, TOB2, TOP2A, TOP6BL, TOPBP1, TOPORS,
TOR3A, TOX, TOX2, TP53BP2, TPM4, TPP1, TPX2, TRAF5, TRAIP, TRAPPC6B, TRDMT1, TRIM37, TRIM44, TRIM59, TRIP13, TRMT13, TRMT2B, TROAP, TRRAP, TRUB1, TSEN2, TSLIG3A, TSLIG3B, TSN, TTF2,
TTK, TTL, TTPAL, TUBA1A, TUBA1B, TUBA1C, TUBA4A, TUBB, TUBB4B, TUBB6, TUBG1, TUBGCP3, TUBGCP4, TUBGCP5, TXLNGY, TXNRD1, TYMS, TYW3, U2AF2, U2SURP, UBA5, UBAP2L, UBASH3B, UBE2F, UBE2L3,
UBE2Q1, UBLCP1, UBP1, UBR7, UBXN2B, UCHL5, UCP2, UEVLD, UGCG, UGDH, UQCC1, USP1, USP10, USP13, USP14, USP24, USP31, USP32, USP38, USP45, USP46, USP47, USP5, USP6NL, USP9Y,
UTP11, UTP14A, UTP15, UTP20, UTP6, UTRN, VAMP3, VARS1, VBP1, VCL, VDAC3, VEPH1, VEZF1, VEZT, VGLL3, VPS26C, VPS35L, VPS45, VPS4B, VPS50, VRK1, VTA1, VXN, WBP11, WDHD1,
WDR36, WDR4, WDR46, WDR75, WDR76, WDR89, WFDC1, XPO1, XRCC4, XRN2, YEATS4, YIPF3, YWHAE, YWHAZ, YY2, ZBTB18, ZBTB2, ZBTB35, ZC3H15, ZDHHC13, ZDHHC21, ZFHX4, ZFPM2, ZMPSTE24, ZNF207,
ZNF215, ZNF30, ZNF300, ZNF33B, ZNF35, ZNF367, ZNF398, ZNF41, ZNF430, ZNF451, ZNF510, ZNF552, ZNF573, ZNF585A, ZNF85, ZRANB3, ZUP1, ZW10, ZWILCH, ZWINT
